# BRD-A39093044_2-[(chloroacetyl)(3-methoxyphenyl)amino]-N-(2-phenylethyl)-2-thien-2-ylacetamide_A549_24.0_h_10.0_um

Organism: Homo sapiens
Source: Harmonizome dataset LINCS L1000 CMAP Signatures of Differentially Expressed Genes for Small Molecules
Set type: small molecule perturbation
Association: gene-small molecule associations by differential expression of gene following small molecule perturbation
Measurement: gene expression by L1000 assay

Increased expression (57):
1060P11.3, CRISP3, WT1, MMP19, PHLDA1, SLN, SDC4, IGFBP5, CPE, TREM1, ATF3, CLGN, INSR, SLC5A3, NUPR1, FOSL1, SCG2, DSP, PBX3, DHRS2, MMP3, GAL, HMOX1, STX3, THBS4,
PCSK1, PHLDA2, ETS2, OPTN, CTSB, PANX1, LGALS4, ANK2, SERPINE1, HCAR3, JUN, NCAM1, ASS1, ACKR3, EPAS1, JAG1, BMP2, AQP9, EPCAM, CRABP1, DUSP6, TRDV3, HLA-DQA1, CHI3L1, VEGFA,
HBEGF, ST14, MMP9, KLF6, PTX3, TPP1, STC1

Decreased expression (93):
NAT1, IFITM2, TESC, LSM2, APOC1, NRIP1, RGS2, SERPINB9, POLE2, COA1, CLU, HADH, VCAN, CYBA, CD58, ALDH1A1, ACAT2, EAPP, MCM7, ITGB3BP, VRK1, PRSS23, RARRES1, CENPN, COG2,
CBR3, PLAT, LXN, HAT1, STAG2, PON2, KIF20A, ANXA1, CCNA2, IGFBP3, PRKAR2B, MMP7, CCND3, GINS2, AKR1C3, DLD, FSTL1, ID2, SRC, PCCB, MCM5, TGFBR2, NUP37, CP, GTF2H5,
PSMB8, NAA38, AKR1B10, SRGN, AGR2, CDC42, STMN1, RPL39L, DCK, AKR1C1, GSTA4, SCD, CCNB2, CRYM, AURKA, PTGS2, NUDT1, MARCKSL1, PRKCA, AMD1, FXYD2, TGM2, ASPH, CYB5A, AKR1C2,
PPP2R3C, NNMT, CRIP1, ADI1, PSMD10, NEDD9, CX3CL1, NME4, RPA3, SLC4A4, UPK1B, NPY, ALDH3A1, GJA1, MYH10, PDLIM5, CDKN3, PRIM1
